Regulation of the IFN-I response in MEF
Mus musculus, BioGRID ORCS

KO of genes with a significant positive log2foldchange induced expression of a fluorescent protein reporter in place of the ISG15 coding sequence, suggesting that KO of the gene activates the IFN-I response|KO of genes with a significant negative log2foldchange inhibited expression of a fluorescent protein reporter in place of the ISG15 coding sequence, suggesting that KO of the gene inhibits the IFN-I response

Cells: MEF (Embryonic Fibroblast Cell Line)
Setup: Timecourse, 7 Days
Phenotype: protein/peptide accumulation
Library: MitoCarta2.0 (CRISPRn, knockout, Cas9)
Format: Pool, phenotype screen
Genes scored: 1146
Analysis: MaGeCK
Hit criterion: Score.1 (Log2FC) > 0.58 AND Score.2 (p-Value) < 0.05 OR Score.1 (Log2FC) < -0.58 AND Score.2 (p-Value) < 0.05
Study: He B (2022), PMID 36476853

Hits (59):
- Pgs1 (phosphatidylglycerophosphate synthase 1): Log2FC 1.72
- Acly (ATP citrate lyase): Log2FC 1.49
- Yme1l1 (YME1-like 1 (S. cerevisiae)): Log2FC 1.42
- Romo1 (reactive oxygen species modulator 1): Log2FC 1.38
- Dnajc11 (DnaJ heat shock protein family (Hsp40) member C11): Log2FC 1.38
- Stard7 (StAR related lipid transfer domain containing 7): Log2FC 1.32
- Ptpmt1 (protein tyrosine phosphatase, mitochondrial 1): Log2FC 1.29
- Aifm1 (apoptosis-inducing factor, mitochondrion-associated 1): Log2FC 1.28
- Timm44 (translocase of inner mitochondrial membrane 44): Log2FC 1.24
- Tamm41 (TAM41 mitochondrial translocator assembly and maintenance homolog): Log2FC 1.19
- Supv3l1 (suppressor of var1, 3-like 1 (S. cerevisiae)): Log2FC 1.14
- Pnpt1 (polyribonucleotide nucleotidyltransferase 1): Log2FC 1.13
- Atpaf2 (ATP synthase mitochondrial F1 complex assembly factor 2): Log2FC 1.13
- Atp5f1a (ATP synthase F1 subunit alpha): Log2FC 1.1
- Chchd3 (coiled-coil-helix-coiled-coil-helix domain containing 3): Log2FC 1.1
- Atad3a (ATPase family, AAA domain containing 3A): Log2FC 1.07
- Timm50 (translocase of inner mitochondrial membrane 50): Log2FC 1.07
- Timm13 (translocase of inner mitochondrial membrane 13): Log2FC 1.06
- Phb1 (prohibitin 1): Log2FC 1.05
- Pitrm1 (pitrilysin metallepetidase 1): Log2FC 1.04
- Opa3 (optic atrophy 3): Log2FC 0.985
- Lonp1 (lon peptidase 1, mitochondrial): Log2FC 0.961
- Slc25a26 (solute carrier family 25 (mitochondrial carrier, phosphate carrier), member 26): Log2FC 0.951
- Mtx2 (metaxin 2): Log2FC 0.91
- Ctu1 (cytosolic thiouridylase subunit 1): Log2FC 0.878
- Dnm1l (dynamin 1-like): Log2FC 0.866
- Chchd4 (coiled-coil-helix-coiled-coil-helix domain containing 4): Log2FC 0.864
- Coq6 (coenzyme Q6 monooxygenase): Log2FC 0.832
- Mtpap (mitochondrial poly(A) polymerase): Log2FC 0.805
- Mrps27 (mitochondrial ribosomal protein S27): Log2FC 0.798
- Chchd2 (coiled-coil-helix-coiled-coil-helix domain containing 2): Log2FC 0.782
- Opa1 (OPA1, mitochondrial dynamin like GTPase): Log2FC 0.775
- Triap1 (TP53 regulated inhibitor of apoptosis 1): Log2FC 0.772
- C1qbp (complement component 1, q subcomponent binding protein): Log2FC 0.765
- Pars2 (prolyl-tRNA synthetase (mitochondrial)(putative)): Log2FC 0.763
- Fh1 (fumarate hydratase 1): Log2FC 0.757
- Fars2 (phenylalanine-tRNA synthetase 2, mitochondrial): Log2FC 0.749
- Sptlc2 (serine palmitoyltransferase, long chain base subunit 2): Log2FC 0.736
- Samm50 (SAMM50 sorting and assembly machinery component): Log2FC 0.734
- Mrpl36 (mitochondrial ribosomal protein L36): Log2FC 0.7
- Mars2 (methionine-tRNA synthetase 2 (mitochondrial)): Log2FC 0.68
- Mfn2 (mitofusin 2): Log2FC 0.678
- Mmachc (methylmalonic aciduria cblC type, with homocystinuria): Log2FC 0.672
- Tmem70 (transmembrane protein 70): Log2FC 0.662
- Tpi1 (triosephosphate isomerase 1): Log2FC 0.66
- Slc30a9 (solute carrier family 30 (zinc transporter), member 9): Log2FC 0.657
- Slc25a1 (solute carrier family 25 (mitochondrial carrier, citrate transporter), member 1): Log2FC 0.651
- Qrsl1 (glutaminyl-tRNA synthase (glutamine-hydrolyzing)-like 1): Log2FC 0.636
- Atp5me (ATP synthase membrane subunit e): Log2FC 0.618
- Polrmt (polymerase (RNA) mitochondrial (DNA directed)): Log2FC 0.616
- Ldhd (lactate dehydrogenase D): Log2FC 0.605
- Mrpl23 (mitochondrial ribosomal protein L23): Log2FC 0.599
- Mrps16 (mitochondrial ribosomal protein S16): Log2FC 0.596
- Tomm22 (translocase of outer mitochondrial membrane 22): Log2FC 0.591
- Armc10 (armadillo repeat containing 10): Log2FC 0.59
- Hk2 (hexokinase 2): Log2FC -0.606
- Gpi1 (glucose-6-phosphate isomerase 1): Log2FC -0.614
- Bloc1s1 (biogenesis of lysosomal organelles complex-1, subunit 1): Log2FC -0.753
- Rps14 (ribosomal protein S14): Log2FC -1.09
